CPC006 AGS 6H-BRD-K49371609-0.09
Homo sapiens, Enrichr library LINCS L1000 Chem Pert

Set type: genes differentially expressed after treatment with a drug or compound
Resource: https://clue.io/

Up-regulated or higher (105):
- ALPK1 (alpha kinase 1)
- KNL1 (kinetochore scaffold 1)
- ADCY9 (adenylate cyclase 9)
- OCEL1 (occludin/ELL domain containing 1)
- DICER1 (dicer 1, ribonuclease III)
- ST3GAL6 (ST3 beta-galactoside alpha-2,3-sialyltransferase 6)
- P2RY2 (purinergic receptor P2Y2)
- LMX1B (LIM homeobox transcription factor 1 beta)
- NR4A2 (nuclear receptor subfamily 4 group A member 2)
- ZNF84 (zinc finger protein 84)
- ZP2 (zona pellucida glycoprotein 2)
- PGAM1 (phosphoglycerate mutase 1)
- ASB4 (ankyrin repeat and SOCS box containing 4)
- ULK2 (unc-51 like autophagy activating kinase 2)
- TJP1 (tight junction protein 1)
- C2CD2L (C2CD2 like)
- COPS8 (COP9 signalosome subunit 8)
- ZNF821 (zinc finger protein 821)
- CLU (clusterin)
- HUNK (hormonally up-regulated Neu-associated kinase)
- ZSCAN12 (zinc finger and SCAN domain containing 12)
- PTMA (prothymosin alpha)
- PPIA (peptidylprolyl isomerase A)
- DPT (dermatopontin)
- ZSCAN16 (zinc finger and SCAN domain containing 16)
- ZNHIT1 (zinc finger HIT-type containing 1)
- PLXNB2 (plexin B2)
- BMP2 (bone morphogenetic protein 2)
- HTR5A (5-hydroxytryptamine receptor 5A)
- MIA2 (MIA SH3 domain ER export factor 2)
- ENSA (endosulfine alpha)
- HNRNPA3 (heterogeneous nuclear ribonucleoprotein A3)
- NPM1 (nucleophosmin 1)
- HAVCR1 (hepatitis A virus cellular receptor 1)
- HIC2 (HIC ZBTB transcriptional repressor 2)
- KNG1 (kininogen 1)
- KCND3 (potassium voltage-gated channel subfamily D member 3)
- BTBD7 (BTB domain containing 7)
- ITGB3 (integrin subunit beta 3)
- IDUA (alpha-L-iduronidase)
- POLR1HASP (POLR1H antisense, pseudogene)
- FAM234B (family with sequence similarity 234 member B)
- NAV2 (neuron navigator 2)
- NPBWR2 (neuropeptides B and W receptor 2)
- PCDHGA11 (protocadherin gamma subfamily A, 11)
- NR2F6 (nuclear receptor subfamily 2 group F member 6)
- ENPP1 (ectonucleotide pyrophosphatase/phosphodiesterase 1)
- KERA (keratocan)
- CEP68 (centrosomal protein 68)
- LMO4 (LIM domain only 4)
- P2RY14 (purinergic receptor P2Y14)
- DTNA (dystrobrevin alpha)
- GDF3 (growth differentiation factor 3)
- PUF60 (poly(U) binding splicing factor 60)
- NRXN2 (neurexin 2)
- ITIH4 (inter-alpha-trypsin inhibitor heavy chain 4)
- ABI2 (abl interactor 2)
- DSTNP2 (DSTN pseudogene 2)
- IGFBP1 (insulin like growth factor binding protein 1)
- ITGA10 (integrin subunit alpha 10)
- CCND2 (cyclin D2)
- ZRSR2 (zinc finger CCCH-type, RNA binding motif and serine/arginine rich 2)
- ADCK2 (aarF domain containing kinase 2)
- PRR14 (proline rich 14)
- RAB3GAP1 (RAB3 GTPase activating protein catalytic subunit 1)
- RTN3 (reticulon 3)
- HUS1 (HUS1 checkpoint clamp component)
- ATP6V0A1 (ATPase H+ transporting V0 subunit a1)
- LOX (lysyl oxidase)
- ZZEF1 (zinc finger ZZ-type and EF-hand domain containing 1)
- ZNF839 (zinc finger protein 839)
- ZNF93 (zinc finger protein 93)
- PSMD10 (proteasome 26S subunit, non-ATPase 10)
- IDH3A (isocitrate dehydrogenase (NAD(+)) 3 catalytic subunit alpha)
- PLEKHA6 (pleckstrin homology domain containing A6)
- PNLIPRP2 (pancreatic lipase related protein 2 (gene/pseudogene))
- ZPBP (zona pellucida binding protein)
- GSAP (gamma-secretase activating protein)
- CAPG (capping actin protein, gelsolin like)
- PLEKHA5 (pleckstrin homology domain containing A5)
- ENDOU (endonuclease, poly(U) specific)
- IL16 (interleukin 16)
- TANK (TRAF family member associated NFKB activator)
- ZYX (zyxin)
- JMJD7 (jumonji domain containing 7)
- ACAA2 (acetyl-CoA acyltransferase 2)
- ZNRF4 (zinc and ring finger 4)
- IL22RA1 (interleukin 22 receptor subunit alpha 1)
- TCTA (T cell leukemia translocation altered)
- PTPRJ (protein tyrosine phosphatase receptor type J)
- EPS15 (epidermal growth factor receptor pathway substrate 15)
- EDEM2 (ER degradation enhancing alpha-mannosidase like protein 2)
- TCF12 (transcription factor 12)
- PPFIBP2 (PPFIB scaffold protein 2)
- RBCK1 (RANBP2-type and C3HC4-type zinc finger containing 1)
- SCAMP4 (secretory carrier membrane protein 4)
- TBC1D1 (TBC1 domain family member 1)
- COPS7B (COP9 signalosome subunit 7B)
- TFPI (tissue factor pathway inhibitor)
- ADRA1A (adrenoceptor alpha 1A)
- YRDC (yrdC N6-threonylcarbamoyltransferase domain containing)
- MARS1 (methionyl-tRNA synthetase 1)
- NFIB (nuclear factor I B)
- FAM193B (family with sequence similarity 193 member B)
- PGAP3 (post-GPI attachment to proteins phospholipase 3)

Down-regulated or lower (104):
- ABCD3 (ATP binding cassette subfamily D member 3)
- ACAA1 (acetyl-CoA acyltransferase 1)
- ACTB (actin beta)
- ADGRB3 (adhesion G protein-coupled receptor B3)
- ADM (adrenomedullin)
- AICDA (activation induced cytidine deaminase)
- AKR1C1 (aldo-keto reductase family 1 member C1)
- AMELX (amelogenin X-linked)
- AOC4P (amine oxidase copper containing 4, pseudogene)
- APOO (apolipoprotein O)
- ARG2 (arginase 2)
- ARHGEF3 (Rho guanine nucleotide exchange factor 3)
- ARHGEF6 (Rac/Cdc42 guanine nucleotide exchange factor 6)
- ARID5B (AT-rich interaction domain 5B)
- ARPC1A (actin related protein 2/3 complex subunit 1A)
- ARRB2 (arrestin beta 2)
- ART1 (ADP-ribosyltransferase 1)
- ATF7IP (activating transcription factor 7 interacting protein)
- ATXN7L1 (ataxin 7 like 1)
- BCAT2 (branched chain amino acid transaminase 2)
- BOP1 (BOP1 ribosomal biogenesis factor)
- BSPRY (B-box and SPRY domain containing)
- BZW1 (basic leucine zipper and W2 domains 1)
- C11orf71 (chromosome 11 open reading frame 71)
- CA1 (carbonic anhydrase 1)
- CARMIL1 (capping protein regulator and myosin 1 linker 1)
- CCND1 (cyclin D1)
- CCR9 (C-C motif chemokine receptor 9)
- CCZ1 (CCZ1 vacuolar protein trafficking and biogenesis associated)
- CDK13 (cyclin dependent kinase 13)
- CDK6 (cyclin dependent kinase 6)
- CELF3 (CUGBP Elav-like family member 3)
- CENPM (centromere protein M)
- CEP83 (centrosomal protein 83)
- CISD1 (CDGSH iron sulfur domain 1)
- CNMD (chondromodulin)
- CREM (cAMP responsive element modulator)
- CTF1 (cardiotrophin 1)
- CYP20A1 (cytochrome P450 family 20 subfamily A member 1)
- DBH (dopamine beta-hydroxylase)
- DGKZ (diacylglycerol kinase zeta)
- DHRS2 (dehydrogenase/reductase 2)
- DMP1 (dentin matrix acidic phosphoprotein 1)
- DNAAF2 (dynein axonemal assembly factor 2)
- DNAH17 (dynein axonemal heavy chain 17)
- DNAH3 (dynein axonemal heavy chain 3)
- DNAJC4 (DnaJ heat shock protein family (Hsp40) member C4)
- DSCC1 (DNA replication and sister chromatid cohesion 1)
- DSCR4 (Down syndrome critical region 4)
- EDA2R (ectodysplasin A2 receptor)
- EML3 (EMAP like 3)
- EPOR (erythropoietin receptor)
- ESRRA (estrogen related receptor alpha)
- FGF18 (fibroblast growth factor 18)
- FKBP4 (FKBP prolyl isomerase 4)
- FMO2 (flavin containing dimethylaniline monoxygenase 2)
- FOXJ2 (forkhead box J2)
- FPR3 (formyl peptide receptor 3)
- G3BP1 (G3BP stress granule assembly factor 1)
- GABRA4 (gamma-aminobutyric acid type A receptor subunit alpha4)
- GARRE1 (granule associated Rac and RHOG effector 1)
- GATA3 (GATA binding protein 3)
- GHITM (growth hormone inducible transmembrane protein)
- GHRHR (growth hormone releasing hormone receptor)
- GNA15 (G protein subunit alpha 15)
- GNAI2 (G protein subunit alpha i2)
- HEMK1 (HemK methyltransferase 1, mitochondrial release factors N(5)-glutamine)
- HLF (HLF transcription factor, PAR bZIP family member)
- HLTF (helicase like transcription factor)
- HTATSF1 (HIV-1 Tat specific factor 1)
- HTRA1 (HtrA serine peptidase 1)
- ICAM3 (intercellular adhesion molecule 3)
- IQGAP1 (IQ motif containing GTPase activating protein 1)
- KANSL2 (KAT8 regulatory NSL complex subunit 2)
- KLHL21 (kelch like family member 21)
- MBOAT7 (membrane bound acylglycerophosphatidylinositol O-acyltransferase MBOAT7)
- NOTCH1 (notch receptor 1)
- NQO2 (N-ribosyldihydronicotinamide:quinone dehydrogenase 2)
- NUP93 (nucleoporin 93)
- OTUB1 (OTU deubiquitinase, ubiquitin aldehyde binding 1)
- PCM1 (pericentriolar material 1)
- PLXNA1 (plexin A1)
- PRB1 (proline rich protein BstNI subfamily 1)
- PRDX6 (peroxiredoxin 6)
- RAP1GAP (RAP1 GTPase activating protein)
- RFPL2 (ret finger protein like 2)
- RFX1 (regulatory factor X1)
- RGS5 (regulator of G protein signaling 5)
- RHEB (Ras homolog, mTORC1 binding)
- RNH1 (ribonuclease/angiogenin inhibitor 1)
- RPL18 (ribosomal protein L18)
- RPS6KA1 (ribosomal protein S6 kinase A1)
- SIKE1 (suppressor of IKBKE 1)
- SLC38A6 (solute carrier family 38 member 6)
- SLC3A2 (solute carrier family 3 member 2)
- SMYD3 (SET and MYND domain containing 3)
- SOX11 (SRY-box transcription factor 11)
- SPPL2B (signal peptide peptidase like 2B)
- SQOR (sulfide quinone oxidoreductase)
- SRGN (serglycin)
- SSTR3 (somatostatin receptor 3)
- STAT5B (signal transducer and activator of transcription 5B)
- ZDHHC6 (zDHHC palmitoyltransferase 6)
- ZNF451 (zinc finger protein 451)
